Gene list: BRD-K17953061_-666_HEPG2_6.0_h_10.0_um
Species: Homo sapiens
Database: Harmonizome dataset LINCS L1000 CMAP Signatures of Differentially Expressed Genes for Small Molecules
Set type: small molecule perturbation
Association: gene-small molecule associations by differential expression of gene following small molecule perturbation
Measurement: gene expression by L1000 assay

Increased expression (84):
1060P11.3, ADA2, ANXA1, AP1S1, ARL4C, ASPN, BHLHE41, BLNK, CAMK2N1, CASP1, CAV1, CD44, CD74, CD9, CEP15, CHI3L1, CHN2, CHST1, CLC, CLEC2B, COL1A2, COLEC12, CRELD2, CTSS, DCHS1,
DKK3, EFEMP1, EMP1, ETHE1, EVI2A, FHL1, FHOD3, GPNMB, GREM1, HDGFL3, HOMER2, IFITM1, IGFBP5, IGFBP7, KCNJ2, LCN2, LRRC17, MDFIC, MEIS1, MXRA5, NIBAN1, NLGN4X, P4HTM, PFKM, PLAU,
PPL, PPT1, PRDX2, PRKAR2B, PTGS1, PTN, PYCARD, RGS10, S100A8, S100A9, SEMA3A, SFRP1, SOCS2, SSPN, SST, STC1, STS, TCF4, TCFL5, TFAP2A, TMEM158, TNC, TNFSF10, TNNT1, TPBG,
TRIB2, TRIL, TUSC3, TWIST1, VAMP1, WLS, WNT5A, XIST, ZSCAN18

Decreased expression (110):
ACOT9, ADGRG6, AFG3L2, AKAP12, AMD1, AMDHD2, ARL6IP1, AURKA, BAMBI, BAZ1A, BST2, CASP7, CCL19, CDC25A, CDCA4, CDK2AP2, CDKN1A, CEBPA, CEMIP2, CENPA, CHERP, CHMP4A, CHORDC1, CHPT1, CXCL14,
CYP1A1, DDX3Y, DHRS2, DIO1, DKK1, DNAJB1, DNTTIP2, DUSP6, EIF1AY, ELF1, F5, FASTKD5, FLNB, FOSL1, GCH1, GLS, GNAS, GRWD1, GSPT1, GSPT2, GTPBP4, HMOX1, IER3, IKZF1, JMJD6,
JPT1, KCNE4, KDM5D, KIF20A, KPNA2, LPP, MALL, MAPK6, MARCKS, MCM10, MRPS30, MSX1, MYC, NEDD9, NFIL3, NFKBIA, NUP62, NUP98, ODC1, PFKP, PLAC8, PLAGL2, PLEKHB2, PLK1, PNP,
PPIF, PTP4A1, RHOB, RNF6, RPS6KA3, S100P, SCAF8, SERPINE1, SIAH2, SLC19A2, SLC20A1, SLC22A3, SLC39A4, SLC3A2, SMAD7, SMCO4, SOX4, SRC, STK26, SUV39H1, SYNCRIP, TBP, TENT5A, TFB2M, TFF3,
TIMM9, TM4SF1, TNFRSF10B, TOMM70, TXLNA, UBE3C, UTP3, XBP1, YRDC, YTHDF2
